# Erdafitinib _AsPC-1

Organism: Homo sapiens
Source: Harmonizome dataset Tahoe Therapeutics Tahoe 100M Perturbation Atlas
Set type: drug perturbation
Association: gene-drug perturbation associations by differential expression of gene following drug perturbation
Measurement: gene expression by RNA-seq

Erdafitinib perturbation in AsPC-1 cell line (Tahoe Therapeutics)

Increased expression (100):
NDRG1, MAP4K4, LAMB3, MCL1, EFNA5, EGFR, IGFBP3, SMURF1, SACK1A, FLNB, HSP90AB1, ITGA2, APLP2, BAIAP2L1, TPM3, ZSWIM6, GBE1, BNIP3L, HSP90AA1, TRRAP, PPARD, EXT1, DHRS9, DSPP, SRRM2,
FMNL2, ABTB3, LDHA, ERRFI1, MYH9, KTN1, ASAP1, MACF1, ATP2B4, RPS12, PGK1, HIVEP2, DOCK5, HSPA8, ENO1, MBOAT2, CHST11, ATP2B1, GRB10, MXD1, PABPC1, DIAPH1, CEACAM1, SMAD3, EZR,
RICTOR, TGM2, MAP3K20, BMP6, TRIO, HSP90B1, HMGA2, TLN1, CALM2, DNAJC5, LAMC2, SGMS2, CLMP, MSN, FTH1, THSD4, FAM107B, LRRFIP1, GOLGB1, APBB2, SP100, PLEC, B2M, RIOK3, PMM2,
SET, NPM1, EFNB2, VIM, ASAP2, RPL37A, EPB41L2, FTL, CSNK1A1, INTS6, CD44, PARD3, HSPA9, MMP1, TXNRD1, LPP, TRIP12, UBE2H, ITPRID2, HNRNPA1, SFTPA2, HNRNPA2B1, EEF1A1, DDX60L, ITPR3

Decreased expression (100):
- GAPDH (glyceraldehyde-3-phosphate dehydrogenase)
- TPT1 (tumor protein, translationally-controlled 1)
- PTMA (prothymosin alpha)
- LMO7 (LIM domain 7)
- TMSB10 (thymosin beta 10)
- S100A4 (S100 calcium binding protein A4)
- LY6E (lymphocyte antigen 6 family member E)
- POTEF (POTE ankyrin domain family member F)
- PTPRR (protein tyrosine phosphatase receptor type R)
- GPRC5A (G protein-coupled receptor class C group 5 member A)
- MUC17 (mucin 17, cell surface associated)
- PLAUR (plasminogen activator, urokinase receptor)
- SLC20A1 (solute carrier family 20 member 1)
- ACTG1 (actin gamma 1)
- CD2AP (CD2 associated protein)
- ARL6IP1 (ARL6 interacting reticulophagy regulator 1)
- TM4SF1 (transmembrane 4 L six family member 1)
- PERP (p53 apoptosis effector related to PMP22)
- EPS8 (EGFR pathway substrate 8, signaling adaptor)
- RTN4 (reticulon 4)
- AHNAK (AHNAK nucleoprotein)
- ARHGAP29 (Rho GTPase activating protein 29)
- MYOF (myoferlin)
- FGD4 (FYVE, RhoGEF and PH domain containing 4)
- S100A10 (S100 calcium binding protein A10)
- PPARG (peroxisome proliferator activated receptor gamma)
- NEK7 (NIMA related kinase 7)
- VCL (vinculin)
- SLC38A2 (solute carrier family 38 member 2)
- CDH17 (cadherin 17)
- ANLN (anillin, actin binding protein)
- PRSS3 (serine protease 3)
- WASF2 (WASP family member 2)
- ITGB4 (integrin subunit beta 4)
- AKAP12 (A-kinase anchoring protein 12)
- FOSL1 (FOS like 1, AP-1 transcription factor subunit)
- MIDN (midnolin)
- TBC1D8 (TBC1 domain family member 8)
- NCOA3 (nuclear receptor coactivator 3)
- ERO1A (endoplasmic reticulum oxidoreductase 1 alpha)
- HYCC2 (hyccin PI4KA lipid kinase complex subunit 2)
- RPS21 (ribosomal protein S21)
- SQSTM1 (sequestosome 1)
- NPSR1 (neuropeptide S receptor 1)
- THOC2 (THO complex subunit 2)
- RAD21 (RAD21 cohesin complex component)
- OSBPL3 (oxysterol binding protein like 3)
- EMP1 (epithelial membrane protein 1)
- RPS24 (ribosomal protein S24)
- GNAS (GNAS complex locus)
- TOP1 (DNA topoisomerase I)
- ETNK1 (ethanolamine kinase 1)
- RHPN2 (rhophilin Rho GTPase binding protein 2)
- MYL12B (myosin light chain 12B)
- PLAT (plasminogen activator, tissue type)
- TMEM263 (transmembrane protein 263)
- NDFIP1 (Nedd4 family interacting protein 1)
- MDK (midkine)
- PSD3 (pleckstrin and Sec7 domain containing 3)
- TMBIM1 (transmembrane BAX inhibitor motif containing 1)
- GARS1 (glycyl-tRNA synthetase 1)
- KRT8 (keratin 8)
- HIBADH (3-hydroxyisobutyrate dehydrogenase)
- RRBP1 (ribosome binding protein 1)
- IRF1 (interferon regulatory factor 1)
- ZNF292 (zinc finger protein 292)
- IER3 (immediate early response 3)
- COTL1 (coactosin like F-actin binding protein 1)
- DSG2 (desmoglein 2)
- RPL34 (ribosomal protein L34)
- RBM25 (RNA binding motif protein 25)
- TSC22D2 (TSC22 domain family member 2)
- B4GALT5 (beta-1,4-galactosyltransferase 5)
- PLAC8 (placenta associated 8)
- LYZ (lysozyme)
- RALA (RAS like proto-oncogene A)
- TJP2 (tight junction protein 2)
- VCAN (versican)
- MCU (mitochondrial calcium uniporter)
- WSB1 (WD repeat and SOCS box containing 1)
- CEACAM5 (CEA cell adhesion molecule 5)
- SREK1 (splicing regulatory glutamic acid and lysine rich protein 1)
- TSPAN3 (tetraspanin 3)
- MYO6 (myosin VI)
- RPS23 (ribosomal protein S23)
- JUP (junction plakoglobin)
- TAF1D (TATA-box binding protein associated factor, RNA polymerase I subunit D)
- CHCHD2 (coiled-coil-helix-coiled-coil-helix domain containing 2)
- HMGCS1 (3-hydroxy-3-methylglutaryl-CoA synthase 1)
- PON2 (paraoxonase 2)
- OXR1 (oxidation resistance 1)
- EEPD1 (endonuclease/exonuclease/phosphatase family domain containing 1)
- ANXA11 (annexin A11)
- NR4A1 (nuclear receptor subfamily 4 group A member 1)
- RHEB (Ras homolog, mTORC1 binding)
- CEACAM6 (CEA cell adhesion molecule 6)
- KCMF1 (potassium channel modulatory factor 1)
- SLC2A13 (solute carrier family 2 member 13)
- TNFRSF10B (TNF receptor superfamily member 10b)
- NPEPPS (aminopeptidase puromycin sensitive)
